Organism: Homo sapiens
Source: Enrichr library Gene Perturbations from GEO
Set type: genes differentially expressed after knockdown, knockout, mutation or overexpression of the named gene
Resource: http://www.ncbi.nlm.nih.gov/geo/

Up-regulated or higher (292):
ACOT9, ACTB, ACTG1, ADM, AK1, AKAP12, AKR1B1, AKR7A2, ALCAM, ALDH1A1, ALDH1A2, ALDOA, ANGPT2, ANKRD1, ANXA1, ANXA2, ANXA5, APLP2, APMAP, ARF1, ARHGAP29, ATF4, ATOX1, ATP1B1, ATP5MJ,
ATP5PF, ATP6AP2, ATP6V0E1, AXL, BASP1, BHLHE40, BIRC2, BMP6, BNIP3, BNIP3L, BSG, CAB39, CALM2, CALU, CAP1, CAPZA1, CAV2, CCL2, CCN1, CCN2, CD59, CD81, CD9, CDH2, CETN2,
CGGBP1, CHP1, CITED2, CLDN10, CLIC4, CLTC, CLU, COTL1, COX5B, COX6A1, COX6C, COX7A2, COX7A2L, COX7B, COX8A, COXFA4, CREG1, CSRP1, CST1, CST3, CST4, CTSB, CTSH, CXCL1, CXCL2,
CXCL6, CXCL8, CYB5R3, CYCS, DAD1, DCTN3, DKK1, DKK3, DLC1, DRAP1, DSTN, DUSP1, EDN1, EGR1, EIF2B2, EIF2S2, EIF3CL, EIF3H, EIF3I, EIF5A, ENG, EPAS1, EXT2, F2RL1, FEZ2,
FHL1, FHL2, FKBP1A, FTH1, FUCA1, GABARAPL2, GAPDH, GARS1, GCLM, GET1, GJA1, GLO1, GNS, GPAA1, GPRC5A, GPX3, HEXB, HLA-A, HMGA1, HMOX1, HPCAL1, HPSE, HSBP1, HSP90AA1, HTATIP2,
ICAM1, ID1, IER3, IFI30, IGFBP2, IL6, INHBA, ITGA2, ITM2B, ITM2C, JAG1, KLF6, KRT18, LAPTM5, LDHA, LDOC1, LGALS3, LIPA, LOXL2, LYPD1, MACF1, MAFF, MAP1LC3B, MCL1, MDH2,
ME1, MEST, MFNG, MGST3, MMP1, MMP10, MRPL3, MRPL33, MT1H, MT1X, MT2A, MXRA7, MYC, MYL12B, NDRG4, NDUFA2, NDUFB4, NDUFB6, NDUFC2, NDUFS2, NFKBIA, NOMO2, NPC2, NQO1, NRCAM,
NRG1, OAZ1, ODC1, PARK7, PDCD10, PDGFC, PEPD, PFN2, PHLDA1, PIR, PKM, PLAT, PLOD2, PODXL, POLR1D, PPIB, PPP2CB, PRDX1, PRSS23, PSMA1, PSMB1, PSMD14, PSME2, PTGES3, PTGS2,
PTP4A2, PTPRK, PTTG1IP, PTX3, QSOX1, RAC1, RAI14, RALA, RGS4, RGS5, RHOB, RNASE1, RNASET2, RND3, RNF11, RPL11, RPL12, RPL23, RPL24, RPL27, RPL35, RPL37A, RPL5, RPL7, RPL7A,
RPL8, RPLP2, RPN2, RPS10, RPS15A, RPS27A, RPS4Y1, RPS5, RPS6, RRAGA, RRAS, RRAS2, RSL24D1, RSU1, RTN4, S100A10, S1PR1, SEM1, SEPTIN7, SERPINB2, SERPIND1, SERPINE1, SERPINE2, SFRP1, SGK1,
SHC1, SKP1, SLC16A3, SLC20A1, SLC38A2, SLC7A11, SMURF2, SNAPC1, SNRPD2, SNRPD3, SP100, SQSTM1, SSR2, STRAP, TACSTD2, TAF10, TFPI2, TGFBI, TGFBR2, TIMP1, TINAGL1, TKT, TMBIM6, TMED10, TMED9,
TMEM50A, TNFRSF12A, TNFSF15, TPM1, TRIB3, TUBA1A, TXN, TXNL1, TXNRD1, UBE2I, UBL5, UCHL1, UQCRH, UQCRQ, VPS26A, YWHAE, YWHAZ

Down-regulated or lower (308):
ABLIM1, ACLY, ACTN1, ACTN4, ADAR, APEX1, ARHGDIB, ARL6IP5, ARPC1B, ARPC4, ATP1B3, ATP5F1E, ATP5MC2, ATP5MF, ATP6V0B, ATP6V1F, BEX3, BLCAP, BTG1, CALCRL, CALM1, CANX, CAPN2, CCDC85B, CCL14,
CCND3, CCT4, CD63, CD93, CD99, CDH5, CDIPT, CDK2AP1, CDK4, CDKN1A, CFAP20, CFL1, CIRBP, CLDN5, CMPK1, CNPY2, COL18A1, COL4A1, COL5A2, COX4I1, CSDE1, CSNK2A2, CSNK2B, CTNNAL1, CTNNB1,
CTSC, CTTN, CUTA, CXCR4, DAP, DBI, DDOST, DDX5, DEPP1, DNAJA1, DNAJB4, DYSF, ECE1, EEF1A1, EEF1B2, EEF1D, EFEMP1, EFNA1, EFNB2, EIF1, EIF3D, EIF3F, ELAVL1, EMCN, ENTPD1,
ERGIC3, ETV5, FABP4, FABP5, FAU, FCGRT, FDPS, FLT1, FXYD5, GABARAP, GATA3, GLUL, GPX1, GRB10, GSN, GSTO1, GTF2IP1, H1-10, H2AZ1, HINT1, HMGN2, HNRNPAB, HNRNPC, HNRNPH1, HNRNPM,
HOMER3, HSP90AB1, HSPA8, HSPB1, HSPD1, HSPG2, HYAL2, HYOU1, ICAM2, IDH1, IDH2, IFI16, IFI27, IFITM2, IFITM3, IGFBP4, IGFBP7, IL32, ISG15, ITGA5, ITGA6, JUND, JUP, KARS1, KPNA2,
LAMA4, LAMC1, LAMP1, LAP3, LAPTM4A, LBR, LDB2, LDHB, LGALS1, LMNA, LMO2, LRRC17, LTBP2, LXN, LYVE1, MAGED1, MAGED2, MANF, MAP4K4, MARCKSL1, MAT2B, MBOAT7, MCAM, MFAP2, MGST2,
MIF, MKNK2, MMP2, MMRN1, MSN, MTCH1, MYD88, MYL6, MYOF, NDUFB2, NDUFS5, NDUFS6, NFIB, NISCH, NME1-NME2, NOP53, NPDC1, NRP1, NUCLEOLIN, NUDT4, PABPC1, PABPC3, PABPC4, PACSIN2, PCBP2,
PDIA3, PEA15, PECAM1, PFN1, PGLS, PGRMC1, PHB2, PLA2G4C, PLS3, PLSCR3, PLXNA2, POLR2G, POLR2I, PPIA, PRCP, PRDX2, PRMT1, PRND, PSMB5, PSME1, PTDSS1, QARS, RAB11A, RAB13, RABAC1,
RALB, RANBP1, RBM4, RCN1, RGS3, RHOA, RHOC, RNH1, RPL10A, RPL13A, RPL15, RPL18AP3, RPL19, RPL21, RPL22, RPL27A, RPL28, RPL30, RPL32, RPL36, RPL36A, RPL36AL, RPL37, RPL39, RPL41,
RPL6, RPLP0, RPLP1, RPS11, RPS12, RPS16, RPS17, RPS19, RPS23, RPS24, RPS26, RPS27, RPS27L, RPS28, RPS29, RPS3A, RPS4X, RPS8, RPS9, S100A11, S100A13, S100A6, SCHIP1, SDCBP, SEC11A,
SEC31A, SEC61A1, SELENOW, SEMA3F, SEPTIN9, SERPINB6, SERPINB9, SERPINH1, SFPQ, SLC25A3, SLC25A5, SNN, SNRPE, SPARC, SPOCK1, SRI, SRRT, SSR1, SSR4, ST6GAL1, STARD7, STAU1, SUMO3, SYNPO, TACC1,
TAPBP, TAX1BP3, TEK, TFRC, TGFB1, TIE1, TIMM13, TMEM147, TMEM258, TMSB10, TNFSF10, TP53I3, TPST2, TRAPPC2L, TRIM28, TSC22D1, TSPO, TUBB, TYMS, UROD, VAMP5, VAT1, VCL, VIM, VPS51,
VWF, WARS1, WDR1, YBX3, YES1, ZFAND5, ZFP36L2, ZMAT3

Set: HDAC9 INHIBITION - trichostatin A human GSE5856 sample 736
Study: GSE5856
